Organism: Homo sapiens
Source: Harmonizome dataset LINCS L1000 CMAP CRISPR Knockout Consensus Signatures
Set type: gene perturbation
Association: gene-gene associations by differential expression of gene A following perturbation of gene B
Measurement: gene expression by L1000 assay

Increased expression (250):
TNC, BASP1, AQP3, TUBB6, EXT1, LSM5, RGS5, KIF14, CCNB2, CENPE, NAV2, MAPKAPK2, SERPINA1, DENND2D, MPZL2, GPX3, MSLN, CXCL14, SOX11, ASPM, RBPMS, AQP1, LDOC1, GGCT, OBSL1,
IGF2BP3, MMP1, C7, PCCB, EIF5B, NEFM, RAD51AP1, KIF20A, DEGS1, ARHGDIB, CD27, SEMA4C, GPER1, GALNT14, AREG, NVL, LGALS3BP, CTNNAL1, AFP, LAMC1, AKR1C2, CD9, RTN2, LRRN3, DMD,
QSOX1, SYBU, SLCO3A1, ELK3, TLK2, CLIC5, GNAS, NSDHL, DRAM1, OXA1L, CXCL6, NPY, DNAJA3, CRYBG1, MKNK1, SLC75A1, ESF1, PMM2, FILIP1L, PTK2, CACNA2D2, CYP1A1, L1CAM, COL4A5, C14orf132,
DMAC2L, CYP4B1, GATA2, MTARC1, GGT1, ZBTB16, P3H2, CENPF, SFTPC, COPS7A, CREB3L2, SFTPD, NES, PRG2, PPIG, NAA15, ORC1, HELZ, KLK5, RUNX1, SMAD3, PRTN3, OSBPL10, SH3BGRL, HEATR1,
AZU1, SNHG14, IL24, PLXNA1, TIMM9, MMP10, SLC37A4, CANT1, HSD17B12, DHCR7, BPTF, ARMCX2, BAX, SPOCK1, FOLR1, MEIS2, DPYSL3, GIMAP4, ST6GAL1, CCN3, PPL, CDH6, RNASE3, TACSTD2, GGTLC1,
E2F2, L1TD1, CIT, NETO2, CYB5R2, ECPAS, TGFBR3, KRT17, PPP2R3A, LRP2, DEFA5, FAM13A, SLC7A8, GANAB, CD74, MAP3K7CL, GRB2, RAB21, TIMP1, PPARG, ITGA3, DDR2, USP7, CCDC47, HPN,
USP3, OXTR, IFT57, PKP1, NCAPH, SGMS1, DEFA6, CDC25B, CD320, MSRB2, ENAH, TRAPPC3, KANK1, ISOC1, KCTD12, GYS1, DSC2, FNDC3B, PGC, EIF4G3, TNFRSF12A, ARMCX6, RFTN1, NEDD9, VTCN1,
PCLAF, FASN, CDC42EP3, DAAM1, RAD23B, FHOD3, IPO7, SQLE, ACSL1, LAMC2, MMP3, ADGRE5, ACTC1, CAV1, TMC6, SEC62, IFI16, YKT6, NINL, CTSH, TEX2, LRRC41, PRG4, AICDA, MT1E,
APH1A, TNFSF10, SVIL, TAGLN2, MFAP2, DROSHA, IFIT3, FZD7, ACSL4, GIMAP5, CXCL1, DYNC1I2, LONP1, RERE, FABP6, CNIH4, FKBP2, FTSJ3, MYH10, KIF18A, RPL39L, BUB1, CDH13, HTATSF1, NUCKS1,
LAMA5, BUB1B, IFITM3, TES, HMGCS1, SLCO4A1, MSL1, ANOS1, IARS2, PLTP, DUSP2, FBP1, PIM1, DDIT3, SEMA3F, STX16, TUBA4A, SHCBP1, PAPSS1, ZNF804A, PLIN3, PMCH, TP53BP1, TXNDC9, MLLT3

Decreased expression (249):
STEAP1, AGR2, CA2, LTF, POSTN, KRT19, MAGEA3, TFF3, GATM, S100P, PROM1, AKAP12, GCNT3, MUC5B, RNPS1, COL11A1, LYZ, CEACAM6, GPM6B, GOLM1, CTSK, ANPEP, PRKAR2B, EPHX1, ITM2C,
PCDH9, RUNX3, CXCL8, TUBB2A, DSP, MPC1, TRIB2, AZGP1, ZBTB18, FKBP1B, SATB2, TFF1, NRN1, PERP, SFRP4, RCAN1, AEBP1, CRIP1, ITGA4, STK10, DEFB1, MAP1LC3B, COL5A2, DACT1, MUC5AC,
CASP2, ATF3, PLXNC1, FABP7, PLS1, WTAP, UGT2B28, CD58, AKR1B10, TPD52, ISLR, SKIC8, RNF144A, KLF6, PHLDA1, HNRNPL, HEBP2, COQ8A, CPT1A, MARCKS, FCGBP, GAPDH, HERPUD1, GREM1, DAZAP2,
VAV3, CSRP3, LRRC15, LCN2, CXCR4, ALDH2, PELI2, RARRES1, RRAGD, MTCL1, CXCL13, ABHD3, HMGCS2, MYCL, PIP, DPY19L2P2, CRISPLD2, IL1RN, CHIC2, PTPRN2, WWOX, RELB, KDELR3, IRF1, PLBD1,
NQO1, UAP1, EZR, RAB32, FOXG1, STK24, CPD, IQGAP2, OLFML2B, BUD31, PPP1CA, FXYD3, NAV3, PXMP2, IFNGR1, PLGRKT, SLC26A2, RGS1, CTNNB1, F2RL1, F13A1, HSD11B2, CA8, IGFBP5, S100A4,
PER2, PLAU, PLAAT4, COL10A1, TST, CDC20, ECI1, CYP26B1, SNAI2, MAGEA12, RAB8A, TRAPPC2L, S100B, PAQR3, CAPG, PTGER4, ALDH1A1, ALDH3A1, ELOB, BTBD3, DCTN3, CDKN1A, SPR, TNFSF4, SELENOT,
ZMAT3, HSPA1A, VDAC1, C1S, GPX2, ANXA4, SGCE, ADAM12, MEST, PHYH, PLK2, PNMA1, CCNE2, CEBPG, B4GALT6, ROBO1, MELK, ASRGL1, TSEN2, DSE, LGALS4, ZSCAN18, CXCL12, CSTA, PDK4,
SPINT2, RNF38, TSPAN13, COX4I1, GNG11, PRR5L, MMD, ACOT7, NCOA1, IL6ST, RNF125, CLIP2, UGT2B15, ADRA2A, SF3B5, RCBTB1, PSMB9, KDM3A, TOX3, PRSS3, CMC2, PLSCR1, MLF1, JAK2, ADGRG6,
SH3BP4, HPGD, SERPINF1, FIS1, EPCAM, UST, RMC1, RNF19B, SGPP1, NKX3-1, KLF4, WSB2, PTPRD, FGL2, LGALS9, TDP2, CST3, SAC3D1, CPVL, HSPA6, PLAGL1, MMP9, HLA-DMB, SLC46A3, CCPG1,
DEPTOR, LZTFL1, SKAP2, ADCY3, TCP1, HEXB, WIPF1, PCK1, MMP11, NUTF2, RUFY2, COL5A1, POLDIP2, ADAM28, SPATA2L, CAPZA2, RARRES2, TPM4, PPP2R5E, CES1, CHPT1, IFI6, ARPC1A, TAP1

Gene list: GINS2
GINS complex subunit 2 (Psf2 homolog). The yeast heterotetrameric GINS complex is made up of Sld5 (GINS4; MIM 610611), Psf1 (GINS1; MIM 610608), Psf2, and Psf3 (GINS3; MIM 610610). The formation of this complex is essential for the initiation of DNA replication in yeast and Xenopus egg extracts (Ueno et al., 2005 [PubMed 16287864]). See GINS1 for additional information about the GINS complex.[supplied by OMIM, Mar 2008] (NCBI Entrez Gene Database, 51659)
Link: https://ncbi.nlm.nih.gov/gene/51659
